Organism: Homo sapiens
Source: Enrichr library LINCS L1000 Chem Pert Consensus Sigs
Set type: genes differentially expressed after treatment with a drug or compound
Resource: https://maayanlab.cloud/sigcom-lincs/#/Download

Up-regulated or higher (246):
A2M, ACKR3, ACOX1, ACSF2, ADD3, ADGRE5, AGL, AKR1C1, AKR1C2, AKR1C3, ALDH1A3, ALDH5A1, ALOX5, AMIGO2, ANKRD46, ANXA1, APOC2, APOL1, APPBP2, ASPH, ATP9A, AUTS2, B4GALT6, BCAT1, BCHE,
BTG1, C1RL, C3, C4BPA, CALM3, CALR, CANX, CASP2, CASP4, CD44, CDC45, CDH2, CDK14, CEBPA, CEMIP, CEP57, CFB, CFH, CFI, CHI3L1, CHN1, CIAO3, CLNS1A, CNN3, COL11A1,
COL3A1, COL5A2, CP, CYFIP1, CYP4B1, DCP2, DFFA, DKK4, DMD, DNAJA3, DNM1L, DOK5, DPEP1, DSG2, DST, DTX4, DYNC1I1, EHD3, EIF1AX, EIF2S3, EPS8, ERGIC2, ETV1, F3, FABP1,
FBN2, FERMT1, FGF1, FOLR1, FXYD3, FZD6, GABBR2, GANAB, GATM, GBP1, GFAP, GLIPR1, GNG12, GOLGA8A, GPRASP1, GPX2, GRAMD2B, GRIA2, GSN, GTPBP8, HAPLN1, HOOK2, HPGD, IKBKE, IL13RA1,
IL1RAP, IL7R, IPO13, ITGA6, ITGAV, ITGB4, ITPKB, KDM5C, KLF5, KLHDC3, KRT15, KRT20, KRT23, KRT7, LAIR1, LAMB3, LDHB, LEPROT, LIMA1, LIMCH1, LMO3, LMO4, LOXL2, LTBP2, LTBP3,
LUM, MACF1, MAPK14, MATN2, MECOM, MEIS1, MGP, MKNK1, MME, MMP12, MMP7, MMP9, MOXD1, MPZL2, MSLN, MTUS1, MYOF, NDRG2, NEDD4, NIT1, NPIPB3, NT5E, OFD1, OS9, OSMR,
OVGP1, OXR1, PAM, PCDH17, PDE8B, PFN2, PHKG2, PIGP, PIK3C2B, PIK3IP1, PLAU, PLOD2, PLS3, PLSCR1, PLSCR4, POLR1C, POLR2K, PRAME, PRKCA, PRMT2, PRPF4, PSCA, PTK7, PTN, PTP4A3,
PURA, RAB15, RAB29, RAD1, RAI14, RPS17, RPS6KA3, RUNX1, S100P, SCCPDH, SCGB1A1, SCML1, SCRG1, SDC4, SEMA3C, SEMA5A, SERPINA3, SERPINB5, SFTPC, SH3YL1, SLC11A2, SLC1A3, SLC24A3, SLC25A1, SLC26A2,
SLC2A5, SLC35H1, SMAGP, SMC1A, SMYD3, SNX7, SORL1, SOX9, SPINK1, SPRY2, SPTBN1, SRPX2, STK38L, SULF1, SYNM, TACSTD2, TAGLN2, TARDBP, TBX3, TCEAL1, TERF2, TEX10, TFRC, TLE5, TMED3,
TMEM50B, TMPRSS4, TMT1A, TNIK, TOMM34, TPM2, TRIM32, TRMT2B, TSEN2, TTC3, TTR, TXNDC9, UBQLN2, UPK2, VEGFA, VTCN1, XYLT1, YPEL5, ZDHHC6, ZIC1, ZNF91

Down-regulated or lower (240):
COL4A3, ADA2, PLA1A, PRKAR2B, SLCO4C1, AP3S1, ENO1, ANXA5, MYH2, GCNT3, IMPA2, ATP1B3, ECHDC3, LEFTY1, DBF4, HPRT1, LCK, ENO3, RPS4Y1, DDX3Y, PNOC, TATDN2, SUPV3L1, CRK, MFHAS1,
IRF4, PPM1B, TYMP, SLC16A6, ODC1, ING2, RIOK3, TNNC2, RAPGEF3, PRDX4, PEG3, POLR3G, SNRPB, PTPRN2, NSDHL, EIF1AY, ZMYM2, SNCA, GATAD2A, DUSP5, SLC30A1, MYCN, HMG20B, GREB1, SLAMF7,
MAPK6, STC1, HMOX1, TPPP3, NPY1R, FABP4, IFI27, TST, PLIN2, TALDO1, ACTC1, RBP1, MFSD12, ZNF217, FLG, TAL1, GALNT14, CTSC, TDG, PRKCB, PNMA1, TRAPPC6A, CLIC1, FAR2, TMEM131L,
TAX1BP3, ACSL1, PRKCD, JPT1, SP3, CXCL12, CLCN4, CASP10, FKBP1B, ADGRG2, CLMN, RAB11FIP1, FABP5, ACTA1, SMPDL3A, PPP2R1B, ATP8A1, LY6E, PDZK1, PDZK1IP1, CRCT1, GRAMD4, UROD, VWF, CHST15,
SRPK2, PMEL, EIF4E2, ARL4A, EYA1, SST, ANPEP, CRYAB, S100A12, TTN, TM4SF1, POLR2I, IVNS1ABP, ETF1, TBPL1, DZANK1, G6PD, ADIPOQ, SRPX, SNX10, AKR7A2, PLCL2, RPS6KA2, GMFB, IL10RA,
AHSP, AIM2, SLC2A3, TLR4, ACAA2, RBM38, PROM1, NAMPT, KDM5D, RASIP1, EBNA1BP2, ARG2, SALL1, GAL, TFF1, TUBB2A, SEMA4D, MTA1, PRR5, NXN, SLC47A1, ALOX15B, SYNGR3, ZZEF1, HSPB8,
DCLK1, EIF2AK1, HMBS, CDA, ACAT1, CCNG2, TOX3, AZGP1, WTAP, CUX2, CLDN8, MAGEB2, NVL, FXYD2, TPD52, VOPP1, DLK1, EIF3B, XBP1, DAPK1, RNASE1, BLVRB, C5AR1, EGR2, ALDH1A2,
METTL9, PDK4, AMD1, MGAM, HBD, NPTX2, SLC27A2, LRRC8D, MLPH, HTATIP2, SH3BP4, REC8, CDKN2C, RHOB, ACOT7, GMPR, GLRX5, SYT1, TRIM36, TBC1D8, SPP1, SIDT2, TTLL12, ACADL, CD36,
HEBP1, CDC20, CDKN1B, SLCO4A1, FKBP11, NEK3, TNNT1, DNAJC15, FCER2, KLHL41, IL12RB2, GSE1, MRPL23, CELSR2, PCNA, TSC22D1, EDN1, CRISP3, DEGS1, PCDH8, MAP7, CKM, ZDHHC11, CLCA4, GAS1,
ARPP19, COL18A1, CXCL14, CYTIP, WIPI1, JCHAIN, PHACTR4, GNAL, S100A10, PIM2, RARRES2, KLK11, MMD, RBM47, MARCKSL1

Set: SK-383933
